Organism: Homo sapiens
Source: Enrichr library LINCS L1000 Chem Pert
Set type: genes differentially expressed after treatment with a drug or compound
Resource: https://clue.io/

Up-regulated or higher (25):
AAK1, APOBEC3B, ASAP2, ATP6V0E1, ATP6V1E1, C14orf93, CDC42, CLTA, CYP1A2, DECR2, DTNB, EHD2, FBLN2, GMNN, HUS1, ITGA2B, ITGB5, ITPK1, NFIB, OR2W1, PGRMC1, RASA1, RPAIN, SNTB2, ZKSCAN5

Down-regulated or lower (53):
- ACAA2 (acetyl-CoA acyltransferase 2)
- ACAP1 (ArfGAP with coiled-coil, ankyrin repeat and PH domains 1)
- ACYP2 (acylphosphatase 2)
- ADD3 (adducin 3)
- ADGRE5 (adhesion G protein-coupled receptor E5)
- AGPAT1 (1-acylglycerol-3-phosphate O-acyltransferase 1)
- ALDH3A2 (aldehyde dehydrogenase 3 family member A2)
- ALOX5AP (arachidonate 5-lipoxygenase activating protein)
- ARHGAP26 (Rho GTPase activating protein 26)
- ARHGEF18 (Rho/Rac guanine nucleotide exchange factor 18)
- ATP5MJ (ATP synthase membrane subunit j)
- BCLAF1 (BCL2 associated transcription factor 1)
- CADM4 (cell adhesion molecule 4)
- CCDC40 (coiled-coil domain 40 molecular ruler complex subunit)
- CCT8L2 (chaperonin containing TCP1 subunit 8 like 2)
- CCZ1 (CCZ1 vacuolar protein trafficking and biogenesis associated)
- CDC42EP1 (CDC42 effector protein 1)
- CLBA1 (clathrin binding box of aftiphilin containing 1)
- COMT (catechol-O-methyltransferase)
- COPS7B (COP9 signalosome subunit 7B)
- COPS8 (COP9 signalosome subunit 8)
- CREB1 (cAMP responsive element binding protein 1)
- DCBLD2 (discoidin, CUB and LCCL domain containing 2)
- DCP1A (decapping mRNA 1A)
- DCPS (decapping enzyme, scavenger)
- DDX19A (DEAD-box helicase 19A)
- DHRS2 (dehydrogenase/reductase 2)
- EBF2 (EBF transcription factor 2)
- GLP2R (glucagon like peptide 2 receptor)
- HFE (homeostatic iron regulator)
- HMGCS1 (3-hydroxy-3-methylglutaryl-CoA synthase 1)
- HNRNPL (heterogeneous nuclear ribonucleoprotein L)
- IDH3A (isocitrate dehydrogenase (NAD(+)) 3 catalytic subunit alpha)
- IL1R1 (interleukin 1 receptor type 1)
- IMPDH1 (inosine monophosphate dehydrogenase 1)
- KHDC4 (KH domain containing 4, pre-mRNA splicing factor)
- KNOP1 (lysine rich nucleolar protein 1)
- LMF2 (lipase maturation factor 2)
- LPAR2 (lysophosphatidic acid receptor 2)
- LSR (lipolysis stimulated lipoprotein receptor)
- NALF2 (NALCN channel auxiliary factor 2)
- NTRK2 (neurotrophic receptor tyrosine kinase 2)
- P2RY14 (purinergic receptor P2Y14)
- P2RY2 (purinergic receptor P2Y2)
- PGRMC1 (progesterone receptor membrane component 1)
- PPP2R5D (protein phosphatase 2 regulatory subunit B'delta)
- PPWD1 (peptidylprolyl isomerase domain and WD repeat containing 1)
- RAB15 (RAB15, member RAS oncogene family)
- SUGCT (succinyl-CoA:glutarate-CoA transferase)
- TSEN2 (tRNA splicing endonuclease subunit 2)
- TSPAN6 (tetraspanin 6)
- UTP14A (UTP14A small subunit processome component)
- ZNF395 (zinc finger protein 395)

Set: CPC013 NPC 24H-BRD-K51683034-10.0
